# GPR26 knockdown 96h A549

Organism: Homo sapiens
Source: Enrichr library L1000 Kinase and GPCR Perturbations
Set type: genes differentially expressed after knockdown, knockout, mutation or overexpression of the named gene
Resource: https://clue.io/

Up-regulated or higher (300):
ABRAXAS2, ACKR2, ADAM3A, ADRB2, AFF3, AGGF1, AHCYL2, AIM2, AKAP5, ALPK1, ALX4, ANKS1B, ANO2, APBB3, APC, APOL6, ARID3A, ARR3, ART4, ATF7, B3GALT2, B3GALT5, BICDL1, BMP7, BMP8B,
BSN, BTBD8, BTG4, BUB1, C1orf216, C8orf44, CASP10, CBARP, CBFA2T2, CCAR2, CD7, CDADC1, CDC16, CDC40, CDK12, CEP68, CHD4, CHML, CIITA, CLCN4, CNOT6, COPA, CPB1, CRHR2, CROCCP3,
CST7, CTLA4, CXCR3, CYRIB, CYTH4, DCAF17, DCAF4, DELEC1, DIRAS2, DNAJC13, DPP3, DPY19L2P2, DSCR4, DSTYK, DTNA, DUX4L8, EEF1G, EIF5A2, ELAVL2, ELL, ELP6, ENTREP2, EPB41, EPB41L4A, EPB41L5,
EPCIP, ERBIN, ERC1, ESRRB, ETV2, EVI5, FAM204A, FAM20B, FBXL12, FEZF2, FLJ13224, FLJ42627, FOXE1, FPR3, FRK, FRS2, FZD4, GAB2, GABRQ, GDAP1, GH2, GK2, GNAT2, GRID2, GRIK1,
GRIK4, GUCY1B2, H4C7, H6PD, HBBP1, HCG4B, HMGCR, HOXB13, HOXD12, HSPE1, HTATSF1, IFIH1, IFNA2, IGLV6-57, IL12RB1, IL15RA, IL17A, INPP5E, IREB2, ISL1, JHY, KANSL1L, KCNE1, KCNV1, KCTD3,
KIAA0408, KIF25-AS1, KLHL12, KLHL20, KRTAP1-1, KRTAP1-3, KRTAP2-4, LARP7, LATS1, LBX1, LCOR, LINC00115, LINC01963, LPAR2, LRRTM4, MAGEC3, MAGI1, MAPRE2, MAU2, MCPH1, MEN1, METTL5, MINDY3, MIR600HG, MMP28,
MTIF2, MTM1, MTMR8, MTNR1A, MTUS2, MYBPH, MYH7B, NAB2, NAT8B, NCR2, NHLH2, NOL8, NOLC1, NOTCH4, NPBWR2, NPVF, NR2C1, NR2E3, NR4A1, NYX, OPN1SW, OR2J3, OR2S2, OTOF, PACC1,
PACS1, PAFAH1B1, PARP11, PASK, PAX4, PCDHGA11, PCDHGA3, PCDHGA8, PDE12, PHKA1, PHLPP2, PITPNM3, PKD2L2, PLAAT2, POU2F1, PPBPP2, PPP1R2C, PRDM10, PRM2, PRP4K, PRX, PSMB5, RAB40C, RAD17, RAD50,
RAD52, RALGAPA1, RASSF8, RBM22, RERGL, RGP1, RHOT1, RMDN1, RNASE3, RPS6KA6, RUNX1, RXFP3, SAMD9, SCAMP1, SCN2B, SCRN3, SEMA3E, SEMA4F, SH2D3C, SI, SIKE1, SIRT3, SIRT4, SLC13A1, SLC16A7,
SLC25A32, SLC2A11, SLC34A1, SLC39A9, SLC6A4, SLITRK2, SMG7-AS1, SNAPC5, SNX1, SNX27, SOX1, SPAM1, SPATA6L, SPMAP2, SPRYD7, SPTA1, ST18, ST8SIA5, STRAP, STXBP3, SUPT7L, TAAR3P, TAF7L, TAOK3, TAS2R10,
TAS2R13, TAS2R9, TBC1D22B, TCEA1, TECTA, TGS1, THOC1, TIAM2, TMA16, TMED7, TNFRSF4, TP53I11, TRIM23, TTLL5, TUB, TUBB1, TULP4, UBA5, UBE2D1, UBQLN4, UBXN2B, USP34, VENTXP1, WIZ, XCR1,
XPNPEP3, XYLB, YOD1, ZC3H14, ZCCHC4, ZCWPW1, ZER1, ZFC3H1, ZFP2, ZFYVE26, ZKSCAN8, ZNF154, ZNF195, ZNF224, ZNF395, ZNF480, ZNF549, ZNF550, ZNF556, ZNF675, ZNF695, ZNF701, ZNF702P, ZNF749, ZXDC

Down-regulated or lower (300):
ABCB8, ALKBH4, AMDHD2, ANAPC15, ANKHD1, APTX, ARHGAP45, ASIC4, ASL, ASPM, ATF5, ATG4B, ATP5F1D, ATP5PO, ATP6V0C, ATP8A2, B3GAT3, BANP, BCKDK, BIRC5, BORCS6, BRCA1, BRD1, C6orf47, CASC3,
CBLB, CCDC106, CCDC22, CCDC9, CCHCR1, CCND1, CCRL2, CCT8L2, CD320, CDC20, CDC25A, CDK19, CELSR3, CENPA, CENPN, CENPO, CFL1, CHRNA9, CIAO1, CLP1, CLPP, CNPPD1, COPS8, CRYGC, CSNK1G2,
CST8, CYB561D2, CYBC1, CYP3A4, CYP4A22, DAZAP1, DBNDD1, DCAF1, DCAF10, DCTPP1, DDB2, DDX19A, DLL3, DNALI1, DNM1, DOHH, DPF3, DPH2, DPH5, DUX1, E2F2, EDC4, EMD, EMID1, ENAH,
ERMAP, FAAP100, FADS2, FAM3A, FAM66D, FAM89B, FASTKD4, FBXO5, FGF2, FNDC8, GAMT, GCDH, GDF11, GEMIN4, GGA1, GINS3, GNA14, GOLIM4, GPR25, GPR31, GPRC5C, GRK6, GRTP1, GTF3C2, GZMM,
HAND1, HAND2, HCN2, HEATR1, HILPDA, HJURP, HMG20B, HMGXB3, HNF1A, HSPB6, IDH3G, IGHA1, IKZF4, INPP5B, ITGB5, ITPK1, JPT2, KCNAB3, KCNK7, KCNQ1, KHDRBS1, KIF15, KIF1C, KIF2C, KIFC1,
KLK12, KRT32, LAS1L, LBR, LDB1, LFNG, LGR5, LIMK1, LOC254896, LRP10, LRRC8E, LSM2, MACF1, MADD, MAK16, MAP1LC3C, MAP4, MAP4K2, MAPRE3, MBIP, MBOAT7, MCAT, MED21, METAP1, MLEC,
MLST8, MMP19, MRPL17, MRPL58, MRPL9, MRPS14, MRPS2, MRTFA, MTMR14, MUC3A, MX2, NAA60, NCALD, NCAPH, NCKAP1, NCLN, NEDD9, NEK2, NEK4, NENF, NFRKB, NHP2, NLE1, NOL6, NOP56,
NPAS1, NRP1, NTHL1, NUBP2, NUP54, NUP93, OAS1, OTOR, PAGR1, PARD3, PCDH9, PCDHB11, PCIF1, PCLAF, PDCD2, PHF8, PIK3CG, PIN1P1, PLD2, PLIN2, PNP, POLR2C, POLR2L, POLR3K, PPFIA3,
PPP1R17, PPP2CA, PPP4C, PPRC1, PRC1, PRIM1, PROSER1, PSMB6, PSMC3IP, PTTG1, PTTG3P, PWP2, RBL1, RBM5, RBP3, RECQL4, RFC2, RGL1, RHBG, RNASEH1, ROBO4, RPL11, RPL12, RPL13, RPL14,
RPL19, RPL23AP53, RPL36AL, RPN1, RPP30, RPS2, RPS7, RPSA, RSL24D1, RUNX2, SFXN3, SHB, SHBG, SIPA1L3, SIX5, SLC16A3, SLC25A14, SLC6A6, SMG6, SMIM8, SNHG14, SNRNP25, SNRNP27, SNRPB, SNRPD3,
SOCS3, SON, SOX4, SPAG7, SRBD1, STIL, SUCLG1, SULT1E1, TADA3, TBL3, TESPA1, TFB1M, THAP10, TIAL1, TIMM9, TINF2, TKT, TLE1, TLX1, TMEM126B, TMEM186, TMEM222, TNK1, TOP2A, TPI1,
TRAF6, TRIM32, TRMO, TSC2, TTC4, TTK, TUBB4B, TUBB6, TULP1, TUT1, TWF2, U2AF2, UBE2E1, UBXN6, UCP2, UMPS, UNC119, USF2, WDR45B, WDR74, XRCC1, ZNF324B, ZNF35, ZNF639, ZNRD2
